Silenced gene: TJP1
Species: Homo sapiens
Database: CM4AI KOLF21J CRISPRi Gene Perturbation Atlas, Harmonizome

Up-regulated genes (291):
ABCB7, ABCG4, ACKR1, ADAM7, AGBL1, AGBL4, AKR1A1, ALDH3B2, ALDH8A1, ALOXE3, AMBP, ANGPT4, AOC1, APBA3, APOBEC3G, APOL6, ARL4A, ASIC4, ATF7IP, ATOH7, ATP5F1B, AVPR2, BARX1, BCAP29, BCL2L15,
BHLHE41, BOLL, BTNL3, C10orf53, C17orf113, C19orf38, C1orf185, C1QTNF9, C20orf144, C2orf78, C7orf57, CADM4, CAMK2N1, CCDC14, CCL26, CCN4, CCNJL, CD300E, CD34, CD6, CHORDC1, CHRNB1, CIAO2A, CIB4, CIBAR2,
CIMAP1B, CLCNKA, CLEC4D, CLIC2, CNTF, COA8, COL11A2, COL4A2, CORO6, COX7B2, CPLX1, CRHBP, CRIM1, CRKL, CRTAC1, CSF3R, CSNK2A2IP, CTBP1, CTSW, CXCL1, CXorf65, CYP27B1, DDX27, DDX53, DMAP1,
DMBX1, DNAH10, DOCK1, DPPA3, DPPA5, DRG2, DRP2, DUOX2, DYNLL1, ECHDC2, ECM1, EGFL8, ELFN2, ELOVL3, EMCN, ENPP6, ERMN, ERVFRD-1, ESR1, F7, FAM107A, FARP1, FCAR, FCER1G, FCMR,
FGF17, FGF18, FGFBP2, FIMP1, FOSB, GABRA4, GATA4, GET4, GFRAL, GHRL, GNGT2, GOLGA8H, GOLGA8N, GPR150, GPR78, GPR85, GRAP, GRK1, GYPB, HAMP, HNF1B, HTR1E, IFI6, IL17B, IL32,
ISL2, ITGB2, IZUMO1, IZUMO2, KCNH3, KCNT1, KLHL35, KLHL4, KLHL6, LCN10, LDLRAD2, LGI1, LHFPL2, LIX1, LMNTD2, LOXL1, LPAR3, LPO, LRRC4C, LSMEM1, LTB4R, MAGED4, MAGI2, MAP3K7CL, MAPK10,
MAPKAPK5, MC1R, MEI1, MEOX2, MFAP4, MID2, MMEL1, MPHOSPH6, MRC1, MROH5, MS4A10, MTMR11, MTREX, MUC22, MYOZ2, NAPRT, NCAPG, NCCRP1, NFE2L3, NSG2, NUMBL, NYAP2, OAZ3, OLIG3, OR10A4,
OR14J1, OR1D2, OR56A3, OVGP1, P2RY13, PAPOLB, PATL1, PCDHA3, PCDHB1, PCDHB11, PCDHGA12, PCDHGA6, PCYOX1, PENK, PFDN1, PITX3, PLA2G4D, PLEKHG7, PLGLB1, PLXNA3, PMP2, PNPLA1, PPP1R1B, PRM1, PROZ,
PRRC1, PRRT1, PRSS51, PRSS57, PSMA8, PTGDS, PTGER4, PTH, RAB36, RASL10B, RBM27, RBMX, RDH8, REELD1, RERGL, RGS11, RGS4, RNF11, RNF133, RNF222, RREB1, RSPH1, RSPO1, RTL5, RUFY4,
SAMD15, SAP18, SCAND3, SCN3B, SCNN1G, SCRG1, SERTM2, SESN3, SFTPB, SIGLEC16, SLC16A8, SLC22A14, SLC22A16, SLC25A45, SLC35D3, SLC3A2, SMIM45, SMPX, SPACA5, SPATS1, SPDYC, SPINK13, SPRED2, STARD6, STMN4,
TBC1D10B, TDP1, TENT5D, TEX38, THPO, TMCO5A, TMEM178A, TMEM190, TMEM200C, TMEM217, TMEM31, TNFRSF13B, TNFRSF18, TNMD, TNPO3, TRAPPC2L, TREX2, TRPC5OS, TRPM5, TSPAN32, TSPYL4, TTC36, TTK, TUBB4A, TVP23A,
UBASH3B, UBE2U, UFL1, UROC1, USP13, WNK4, WNT5B, XRCC6, ZBED8L, ZDHHC22, ZKSCAN2, ZNF3, ZNF385A, ZNF385C, ZNF491, ZNF792
